Organism: Homo sapiens
Source: CM4AI KOLF21J CRISPRi Gene Perturbation Atlas, Harmonizome

Up-regulated genes (260):
CHM CCDC178 PGAP6 SLC35D4 GBA3 ALG10B SPANXB1 FOXN4 FAM240A TMEM198 SPAG8 FPR1 CATSPERH SWSAP1 CTNNB1 NLRP7 MS4A6E H3C3 HSD11B1 TGM6 LGALS9B C2CD2 AKAP17A NPR3 SPINK4
WDR97 TBPL2 KY EMP1 SIAH3 SRARP WNT7A FLI1 CTNNBL1 FGD2 ST6GALNAC1 TTC36 COMMD6 TMEM47 CTXND1 MPC2 RAP1GDS1 TSKS SPINK1 PLCB4 AVPR1A PRMT8 C17orf114 EDN3 VCX3A
OR52N4 GUCY2D GFPT1 SLC12A4 SPATA31C1 CYP4A22 OR51B5 BTAF1 LAMA4 PASD1 DDC NPIPB9 EAF1 PDCD6IP SLC51B H1-8 PDHA1 LGALS14 GPRC6A LRG1 BAK1 ALDOB ZNF560 DIS3 XPO1
CD160 NLRP2B DNAAF5 FAIM2 SAMD7 CASS4 CDHR5 PRR33 MAB21L3 PLA1A CFAP47 C1QL2 GPR179 KLK11 WNT16 OPTC NDRG1 CORO6 SERPINB10 ZPR1 SPDYE9 GNRHR SERPINB3 TSSK4 LYZL4
PMP2 PGBDF TREML2 PRICKLE1 RPL11 A3GALT2 SLC12A8 LRP2 KRT15 SLC39A10 SLC37A2 C6orf118 IL4R PIP5K1A PAK2 ZCCHC7 IL6 TRPC5OS IRF9 CMPK2 OR13G1 GABRD AVPR1B RNASE10 ANKRD30B
ARL5C SOWAHB KMT2E SDR16C5 CCDC190 TMPRSS15 ZNF474 CLEC14A INSM1 TK1 SAXO3 TMCO5A RAB14 TNFSF15 TEX48 RPS8 MTTP FMO2 EBF3 PROP1 SH3BP1 CLEC20A MARCHF9 STX6 FAM43B
C8B RBM17 LRRC15 PTGS2 GOLGA6A CYP17A1 REX1BD OR9H1 POTEI SYNE3 LIME1 CYP2C19 SPATA3 SOX14 PARVG SLC36A2 RAD9B EXOC3L2 ZNF503 LDB3 AADACL4 TCAP AQP7 IL2RB RBM46
TBX1 HHEX DHRS9 FLG2 STPG2 TREH CD8A ADCY9 CFAP97D2 PAEP MMP13 PRSS57 NR1H4 RET TEX29 CMTM5 PRSS33 CDH15 AANAT C7orf33 APLN RSPH4A SIGLEC7 KDM1B GSDMD
RIPK2 TAS2R13 RGS11 RFX6 IL12RB1 MS4A14 PCDH19 CCNO ACSS2 PLK5 GRIN3B ACAD11 C3orf80 SPATA22 C5orf52 LY6L GRM2 OR2L2 MEIG1 GOLGA6C TMEM213 AKNAD1 TSHZ1 ZMYM6 MS4A4E
ARL2 VCX3B SEMA3E KCNAB2 UFM1 FAM161B BEX5 CIMAP1B MRGPRE AQP4 TMEM26 ICAM5 NGB BAHCC1 GNAT3 IRF2BP1 GOLGA8K SLC15A5 MS4A15 LRRC74B ZSCAN4 PAPOLB COLEC10 SPINK9 MUCL3
KCNT1 TNNT1 SASH3 S100B ABCF3 IRGM POLB IMP4 ARSA OVGP1

Silenced gene: IPO5
